Set: Utility Natural Beta Agonists GSE93807 1
Species: Homo sapiens
Database: Enrichr library RNAseq Automatic GEO Signatures Human
Study: GSE93807
Set type: genes differentially expressed between conditions of a GEO RNA-seq study

Up-regulated or higher (250):
CUEDC1, PTGER2, FAM20C, ZNF528, IDH1, ADAMTS13, TLCD2, ZNF862, CLDN4, RAD9A, PAQR8, FBLN7, PPP2R2B, HEG1, ALDOC, CSF1, SPEG, NEIL3, CALR, EME1, DHRS3, MICAL3, LPCAT3, ETS2, ALDH3A2,
RPS27L, CLGN, GSTA4, FKBP9, PGGHG, DNAJB4, ERFE, RGPD5, BMP6, NELL2, DNAI4, MET, C5, CTSH, AHR, SLC44A2, GSTM3, MSH5-SAPCD1, HSPA5, ALDH3B1, NLRP1, TKT, LAYN, CRISPLD2, OSGIN1,
NQO1, ZNF425, ECH1, FTH1, MAP2, CPT1A, ZFP90, SLC46A1, CCDC144A, RNF157, FADS2, ADAM28, PSG4, PGD, CRELD1, LSS, DNAJB11, TOX2, P3H2, TMEM50B, UBE2H, THOC6, FDFT1, INSIG1, ADAMTS2,
PTGR1, CTIF, TOX, QPRT, SRR, MTCL1, EPS8, SEL1L3, HAUS4, ST8SIA1, ADAMTSL1, RNASET2, P2RX7, F2RL2, ADAMTS12, SRGAP3, ISYNA1, EFCAB13, MACROD1, CCDC80, ARSA, LURAP1L, SPANXB1, MUTYH, ZNF703,
LXN, NPC2, RARRES1, RP11-443P15.2, ABCC2, SLIT3, ACAD11, LAMA3, ID1, PTPRS, ACSF2, SCART1, NUDT6, GBA1, GGT5, LRP1, SFRP1, WNT5B, POLR2J2, HSPG2, PIGZ, G6PD, RP11-729L2.2, EPHX1, TTLL1,
UACA, NRP2, ATOH8, ABCC3, EBF4, ID3, DDIT4, LOX, JMJD7-PLA2G4B, PLK2, GPAA1, TENM2, ANKRD33B, GOLGA8N, HMOX1, EPAS1, TST, HCFC1R1, GPCPD1, COL18A1, SEMA4A, ZNF488, NCAM1, NXN, NECTIN1,
AMY2B, STON1, SESN3, HSPA1B, HSD17B8, GOLGA8R, ZNF397, HSP90B1, MMAB, SPPL2B, MGST1, PDIA4, PCYT2, CELSR3, MVD, NALCN, SLC13A3, IER5L, MATN2, MANF, HSPA1A, RP11-159D12.5, PDE7B, FBN1, AMT,
LCP1, GCLM, MT1E, CTD-3105H18.16, GSR, AHNAK2, GAA, ERBB2, IMPA2, SCPEP1, FASN, PLEKHH1, FER1L4, SLC7A11, LRRFIP2, PLCE1, EFEMP1, GPC1, HMGCR, SLC29A2, FADS1, UGDH, LHPP, MTCO1P12, KRT7,
HMGCS1, CREB3L4, ITGB3, ST6GALNAC3, SH3RF2, MEST, ME1, PIR, PTTG1IP, SCD, MPND, PTPRJ, TRPM4, TXNRD1, MANBA, ZNF252P, TRAPPC6A, WDR31, RCBTB1, CSPG4, CEP126, DNHD1, HYOU1, CLDN11, UNKL,
COL4A2, CORO6, PDE5A, LDLR, NHS, RP11-834C11.12, PCYOX1L, TRIM16, MSMO1, KITLG, PLSCR4, LIPA, ABHD4, SNAP25, TSPAN7, CYB5R5, PCOLCE2, SEC31B, AKR1C3, DKK1, NXPE3, TRIM16L, DHCR7, IGFBP7, RFLNB

Down-regulated or lower (250):
PDGFA, CFAP251, CCN2, ADAMTS1, SPHK1, PTPN22, SCG5, TIMP3, TRPM2, RASGRF1, GPX1, STC1, LAMC2, PRDM1, ZNF697, MLKL, TGFBI, SEC14L2, S100A11, SLC20A1, LETM2, SERPINB2, PTGS2, LANCL2, TIPARP,
RAB38, PLAUR, PTPRE, ICAM1, ARF3, HDGF, CRMP1, FAM43A, MYL12B, AKAP12, PLS3, TRBC2, TMCC3, WTAPP1, CFAP45, NLRP3, CHRNA1, TXNIP, CTHRC1, EGR1, PHLDB1, SELENOT, FOXL1, RGS4, HECW2,
EVC, SCFD2, EGR2, PPP1R14B, EPHA4, ARHGAP18, CCDC190, ZMYND8, KIAA1217, ADGRL4, COL6A3, SCARF1, CPM, ISG20, CAP1, MIDN, SPSB1, CSRNP1, ENTPD3, PGM2, H1-0, SERPINB8, MGLL, CXCL8, AEBP1,
AOX1, KRT15, SBDS, BCL2A1, MCL1, MICAL2, IGFBP1, BZW1P2, NRK, XDH, AMPD3, AC073333.1, PDCD6, BCL2L1, TXNRD2, S100A6, PMEPA1, BMP2, SMAP2, BHLHE40, NMNAT2, CASS4, EPHB1, IL1B, SYNPO,
TAGLN3, CH507-42P11.8, SDC4, CAMK2B, ESM1, PRSS3, NUDT5, MPP4, JUNB, LRFN5, ARHGAP31, TNFRSF12A, TGM2, CD63, NTN4, SERPINB7, BEX1, SPRY2, SORBS2, TNC, RRM2, IL27RA, RNF220, FKBP1A, MMP3,
DOCK4, CDKN1A, S100A2, PBDC1, GNG11, CORO2B, LAMA1, MMP1, CXCL5, TFAP2C, MARCHF4, PSMD2, GTF3C6, TMEM71, PRRX1, AHRR, CTSS, EDN1, ADGRG1, NDUFS2, ROBO4, ADTRP, SH3BP5L, PIK3CG, KRTAP2-3,
CXCL2, ANKRD1, ARHGDIB, COL17A1, NRROS, CLIC1, IL11, SPRY4, MMP14, SERPIND1, COL16A1, INHBA, IER2, QPCT, CSF3, CASP4, WLS, SH3BGRL3, YWHAB, TFAP4, TUBB6, JAG1, GSTO1, H3-3B, TRIB1,
SGK1, ANPEP, PLAU, EGR3, MTMR1, TAGLN2, LIF, PLP2, PTPRB, SIGLEC15, TM4SF1, SH2B3, HSPA8, TFPI2, VCAM1, IGFBP3, PLAT, LDHA, BEST3, PTX3, XIRP2, RASA2, SMARCB1, CHN1, UFC1,
LPXN, TOMM34, HHAT, SMG6, MAFK, PNP, ARHGAP23, CLDN14, CDC123, GPR3, PPP1R15A, FBXO32, CD163L1, PTBP1, GLRX, S100A13, LYPD1, MSN, DUSP6, MEAF6, KCNK2, KRT79, CAPZA1, ZNF185, APLN,
KANK2, RP11-468E2.1, CMIP, FGF1, EBNA1BP2, OSBPL10, IFNGR2, IER3, SNRPB, GPAM, MAFF, ODC1, TMEM156, PODXL, POLR1G, RGS10, TAX1BP3, HES1, CAMK2N1, FOSB, NCEH1, EREG, THBS1, ETV4, MED24
